Organism: Homo sapiens
Source: Harmonizome dataset CMAP Signatures of Differentially Expressed Genes for Small Molecules
Set type: small molecule perturbation
Association: gene-small molecule associations by differential expression of gene following small molecule perturbation
Measurement: gene expression by microarray

Increased expression (100):
- ADAM22 (ADAM metallopeptidase domain 22)
- ANG (angiogenin)
- AP5Z1 (adaptor related protein complex 5 subunit zeta 1)
- APAF1 (apoptotic peptidase activating factor 1)
- ARTN (artemin)
- ASIC1 (acid sensing ion channel subunit 1)
- BLTP1 (bridge-like lipid transfer protein family member 1)
- BNC2 (basonuclin zinc finger protein 2)
- CALB2 (calbindin 2)
- CASP2 (caspase 2)
- CD1A (CD1a molecule)
- CD52 (CD52 molecule)
- CFAP69 (cilia and flagella associated protein 69)
- CHRNA6 (cholinergic receptor nicotinic alpha 6 subunit)
- CLTA (clathrin light chain A)
- CRHR2 (corticotropin releasing hormone receptor 2)
- CYBB (cytochrome b-245 beta chain)
- CYP4F12 (cytochrome P450 family 4 subfamily F member 12)
- DEPDC5 (DEP domain containing 5, GATOR1 subcomplex subunit)
- DPF1 (double PHD fingers 1)
- ECE1 (endothelin converting enzyme 1)
- EFEMP2 (EGF-like fibulin extracellular matrix protein 2)
- EIF4G2 (eukaryotic translation initiation factor 4 gamma 2)
- EMCN (endomucin)
- ENOX1 (ecto-NOX disulfide-thiol exchanger 1)
- ENPP2 (ectonucleotide pyrophosphatase/phosphodiesterase 2)
- ESS2 (ess-2 spliceosome associated protein)
- EYA3 (EYA transcriptional coactivator and phosphatase 3)
- FBN1 (fibrillin 1)
- FGD1 (FYVE, RhoGEF and PH domain containing 1)
- FRMD1 (FERM domain containing 1)
- FYB1 (FYN binding protein 1)
- GALNT3 (polypeptide N-acetylgalactosaminyltransferase 3)
- GM2A (ganglioside GM2 activator)
- GP2 (glycoprotein 2)
- GRIP2 (glutamate receptor interacting protein 2)
- GRPR (gastrin releasing peptide receptor)
- HECW1 (HECT, C2 and WW domain containing E3 ubiquitin protein ligase 1)
- HERC3 (HECT and RLD domain containing E3 ubiquitin protein ligase 3)
- HEY2 (hes related family bHLH transcription factor with YRPW motif 2)
- HIC2 (HIC ZBTB transcriptional repressor 2)
- HLA-DMB (major histocompatibility complex, class II, DM beta)
- HLCS (holocarboxylase synthetase)
- HOXB5 (homeobox B5)
- HTR4 (5-hydroxytryptamine receptor 4)
- IBSP (integrin binding sialoprotein)
- IGFBP5 (insulin like growth factor binding protein 5)
- IGLJ3 (immunoglobulin lambda joining 3)
- IL1RAP (interleukin 1 receptor accessory protein)
- ITM2C (integral membrane protein 2C)
- KCNA3 (potassium voltage-gated channel subfamily A member 3)
- KIF25 (kinesin family member 25)
- LOC390998
- MCAM (melanoma cell adhesion molecule)
- MIER2 (MIER family member 2)
- MR1 (major histocompatibility complex, class I-related)
- MT3 (metallothionein 3)
- MVB12B (multivesicular body subunit 12B)
- MYLK (myosin light chain kinase)
- NCF4 (neutrophil cytosolic factor 4)
- NEIL1 (nei like DNA glycosylase 1)
- PAPOLG (poly(A) polymerase gamma)
- PBXIP1 (PBX homeobox interacting protein 1)
- PCDHGA8 (protocadherin gamma subfamily A, 8)
- PPARD (peroxisome proliferator activated receptor delta)
- RNF17 (ring finger protein 17)
- RPS4Y1 (ribosomal protein S4 Y-linked 1)
- RUNX1 (RUNX family transcription factor 1)
- SECTM1 (secreted and transmembrane 1)
- SIM2 (SIM bHLH transcription factor 2)
- SIRT4 (sirtuin 4)
- SLC12A4 (solute carrier family 12 member 4)
- SLC6A6 (solute carrier family 6 member 6)
- SNCA (synuclein alpha)
- SOCS7 (suppressor of cytokine signaling 7)
- SOWAHC (sosondowah ankyrin repeat domain family member C)
- SPOCK3 (SPARC (osteonectin), cwcv and kazal like domains proteoglycan 3)
- ST6GALNAC4 (ST6 N-acetylgalactosaminide alpha-2,6-sialyltransferase 4)
- STAB2 (stabilin 2)
- SULT1B1 (sulfotransferase family 1B member 1)
- SYN3 (synapsin III)
- TAOK2 (TAO kinase 2)
- TM4SF5 (transmembrane 4 L six family member 5)
- TNFRSF25 (TNF receptor superfamily member 25)
- TNKS (tankyrase)
- TNPO2 (transportin 2)
- TP53I11 (tumor protein p53 inducible protein 11)
- TSSK2 (testis specific serine kinase 2)
- TTC39A (tetratricopeptide repeat domain 39A)
- UGT2B15 (UDP glucuronosyltransferase family 2 member B15)
- UMPS (uridine monophosphate synthetase)
- URB1 (URB1 ribosome biogenesis factor)
- VPS41 (VPS41 subunit of HOPS complex)
- WDR55 (WD repeat domain 55)
- WDR59 (WD repeat domain 59)
- WHRN (whirlin)
- WNT16 (Wnt family member 16)
- XYLB (xylulokinase)
- ZFP64 (ZFP64 zinc finger protein)
- ZNF589 (zinc finger protein 589)

Decreased expression (98):
- ACVR2B (activin A receptor type 2B)
- ADM (adrenomedullin)
- AKR1B1 (aldo-keto reductase family 1 member B)
- ART1 (ADP-ribosyltransferase 1)
- ATP6V1G2 (ATPase H+ transporting V1 subunit G2)
- BCL11B (BCL11 transcription factor B)
- BMP15 (bone morphogenetic protein 15)
- BST2 (bone marrow stromal cell antigen 2)
- C10orf95 (chromosome 10 open reading frame 95)
- CARF (calcium responsive transcription factor)
- CCDC85C (coiled-coil domain containing 85C)
- CCDC9 (coiled-coil domain containing 9)
- CCP110 (centriolar coiled-coil protein 110)
- CD82 (CD82 molecule)
- CDHR2 (cadherin related family member 2)
- CDK20 (cyclin dependent kinase 20)
- CNR2 (cannabinoid receptor 2)
- CNTFR (ciliary neurotrophic factor receptor)
- CNTNAP1 (contactin associated protein 1)
- CPNE7 (copine 7)
- CRIP1 (cysteine rich protein 1)
- CUL9 (cullin 9)
- CYP7B1 (cytochrome P450 family 7 subfamily B member 1)
- DGKQ (diacylglycerol kinase theta)
- DNAJC24 (DnaJ heat shock protein family (Hsp40) member C24)
- EGFL7 (EGF like domain multiple 7)
- EMSY (EMSY transcriptional repressor, BRCA2 interacting)
- ERCC6 (ERCC excision repair 6, chromatin remodeling factor)
- ETV6 (ETS variant transcription factor 6)
- F2R (coagulation factor II thrombin receptor)
- FBXL2 (F-box and leucine rich repeat protein 2)
- FGF13 (fibroblast growth factor 13)
- FRMD8 (FERM domain containing 8)
- GAS2 (growth arrest specific 2)
- GNG7 (G protein subunit gamma 7)
- GPR27 (G protein-coupled receptor 27)
- GPR3 (G protein-coupled receptor 3)
- GPRIN2 (G protein regulated inducer of neurite outgrowth 2)
- GSTT4 (glutathione S-transferase theta 4)
- HIRA (histone cell cycle regulator)
- HYAL3 (hyaluronidase 3)
- IFI27 (interferon alpha inducible protein 27)
- IFI6 (interferon alpha inducible protein 6)
- IFIT1 (interferon induced protein with tetratricopeptide repeats 1)
- IGFBP6 (insulin like growth factor binding protein 6)
- IRF9 (interferon regulatory factor 9)
- KCNN1 (potassium calcium-activated channel subfamily N member 1)
- LGALS4 (galectin 4)
- LIG4 (DNA ligase 4)
- LMNB1 (lamin B1)
- LMO2 (LIM domain only 2)
- LOXL3 (lysyl oxidase like 3)
- MED15 (mediator complex subunit 15)
- MEGF8 (multiple EGF like domains 8)
- MNMIP1 (manchette microtubule inner protein 1)
- MRPL41 (mitochondrial ribosomal protein L41)
- N4BP3 (NEDD4 binding protein 3)
- NKX2-5 (NK2 homeobox 5)
- NPFFR1 (neuropeptide FF receptor 1)
- OAS1 (2'-5'-oligoadenylate synthetase 1)
- OASL (2'-5'-oligoadenylate synthetase like)
- PCOTH (prostate and testis expressed opposite C1QTNF9B and MIPEP)
- PDE6C (phosphodiesterase 6C)
- PDZD2 (PDZ domain containing 2)
- PHEX (phosphate regulating endopeptidase X-linked)
- PLA2G1B (phospholipase A2 group IB)
- PLA2G4C (phospholipase A2 group IVC)
- POLL (DNA polymerase lambda)
- PRR14L (proline rich 14 like)
- QPCT (glutaminyl-peptide cyclotransferase)
- RAB40C (RAB40C, member RAS oncogene family)
- RASSF2 (Ras association domain family member 2)
- REM1 (RRAD and GEM like GTPase 1)
- RGL1 (ral guanine nucleotide dissociation stimulator like 1)
- RHBDD3 (rhomboid domain containing 3)
- RIGI (RNA sensor RIG-I)
- RND1 (Rho family GTPase 1)
- RNF122 (ring finger protein 122)
- RNF126P1 (ring finger protein 126 pseudogene 1)
- RUSC2 (RUN and SH3 domain containing 2)
- SEMA7A (semaphorin 7A (JohnMiltonHagen blood group))
- SERPINB5 (serpin family B member 5)
- SKI (SKI proto-oncogene)
- SPINK2 (serine peptidase inhibitor Kazal type 2)
- SPRR2B (small proline rich protein 2B)
- STRA6 (signaling receptor and transporter of retinol STRA6)
- SYNC (syncoilin, intermediate filament protein)
- TAOK1 (TAO kinase 1)
- TARP (TCR gamma alternate reading frame protein)
- TBC1D2 (TBC1 domain family member 2)
- TBL1Y (transducin beta like 1 Y-linked)
- THRB (thyroid hormone receptor beta)
- TPSG1 (tryptase gamma 1)
- TRIM5 (tripartite motif containing 5)
- WFDC2 (WAP four-disulfide core domain 2)
- ZNF230 (zinc finger protein 230)
- ZNF552 (zinc finger protein 552)
- ZNF750 (zinc finger protein 750)

Set: ethionamide-4418
